Prestwick-984-7323
Homo sapiens, Harmonizome dataset CMAP Signatures of Differentially Expressed Genes for Small Molecules

Set type: small molecule perturbation
Association: gene-small molecule associations by differential expression of gene following small molecule perturbation
Measurement: gene expression by microarray

Increased expression (100):
ZNF34 JHY ZNF286A EPOR GK SYCE1L EHD1 TBC1D2 SIGLEC8 CYLD LOC257152 ATP2A2 ZNF500 RREB1 POLL EVA1B GNAZ NCKIPSD EPHB1 NFKBIB HOXB5 B3GALT4 G3BP1 ACVR1B SGCG
TRIM3 DICER1 PLIN2 DAGLA SLC6A9 MTMR3 SBF1 SAMD4A DUSP10 LRP12 TRAK1 DUSP9 ZDHHC18 PROS1 SDC2 AP4E1 RAB36 CCP110 SLC17A2 PPIL2 DUX1 NMT2 RBM19 PRUNE2 RPL10L
SLC5A5 ALS2CL DCTN1 PML MTERF4 NCBP1 PCDH12 PDCD2 TRIB2 CD4 FBXL18 PDE8B POM121 CD44 NDST1 PHLDB1 NHERF2 RNF122 VAV2 HOMER3 TBC1D4 ZNF668 SPSB3 PELI1 LYL1
NF1 PIGN BTRC NUP88 AURKA CASP1 DYRK3 PRDX2 CYP4F11 KHDRBS2 FOXG1 AIPL1 ATP9A RPS2 MTHFR ZCCHC14 NAB1 TNK1 TRBC1 PMEL SLC52A1 EPHA1 H6PD MUC1 SUN2

Decreased expression (96):
- ZKSCAN3 (zinc finger with KRAB and SCAN domains 3)
- ATAD3A (ATPase family AAA domain containing 3A)
- SRD5A3 (steroid 5 alpha-reductase 3)
- SYT17 (synaptotagmin 17)
- GPC3 (glypican 3)
- DYNC2I1 (dynein 2 intermediate chain 1)
- RUFY2 (RUN and FYVE domain containing 2)
- EHHADH (enoyl-CoA hydratase and 3-hydroxyacyl CoA dehydrogenase)
- UNC119 (unc-119 lipid binding chaperone)
- ARL15 (ARF like GTPase 15)
- RETREG3 (reticulophagy regulator family member 3)
- STX1A (syntaxin 1A)
- SDC3 (syndecan 3)
- CEP97 (centrosomal protein 97)
- RAB3IL1 (RAB3A interacting protein like 1)
- BEX4 (brain expressed X-linked 4)
- APBB3 (amyloid beta precursor protein binding family B member 3)
- BTF3P12 (basic transcription factor 3 pseudogene 12)
- MAST3 (microtubule associated serine/threonine kinase 3)
- TWF2 (twinfilin actin binding protein 2)
- KLF7 (KLF transcription factor 7)
- OGFRL1 (opioid growth factor receptor like 1)
- VAX2 (ventral anterior homeobox 2)
- FYCO1 (FYVE and coiled-coil domain autophagy adaptor 1)
- MUL1 (mitochondrial E3 ubiquitin protein ligase 1)
- GRTP1 (growth hormone regulated TBC protein 1)
- RNF25 (ring finger protein 25)
- SLC17A5 (solute carrier family 17 member 5)
- GPX2 (glutathione peroxidase 2)
- CLCN2 (chloride voltage-gated channel 2)
- PTPN13 (protein tyrosine phosphatase non-receptor type 13)
- ZNF324 (zinc finger protein 324)
- LZTR1 (leucine zipper like post translational regulator 1)
- CCZ1B (CCZ1B vacuolar protein trafficking and biogenesis associated)
- PLA2G15 (phospholipase A2 group XV)
- MMP15 (matrix metallopeptidase 15)
- ATP11B (ATPase phospholipid transporting 11B (putative))
- LHPP (phospholysine phosphohistidine inorganic pyrophosphate phosphatase)
- SP140L (SP140 like nuclear body protein)
- ZCWPW1 (zinc finger CW-type and PWWP domain containing 1)
- STAG3L4 (STAG3 cohesin complex component like 4 (pseudogene))
- MRNIP (MRN complex interacting protein)
- PIGL (phosphatidylinositol glycan anchor biosynthesis class L)
- SGTA (small glutamine rich tetratricopeptide repeat co-chaperone alpha)
- PRICKLE3 (prickle planar cell polarity protein 3)
- RPAP1 (RNA polymerase II associated protein 1)
- PCF11 (PCF11 cleavage and polyadenylation factor subunit)
- CCDC88C (coiled-coil and HOOK domain protein 88C)
- MFAP2 (microfibril associated protein 2)
- ZNF16 (zinc finger protein 16)
- DNAL4 (dynein axonemal light chain 4)
- LRRC37A2 (leucine rich repeat containing 37 member A2)
- GSTCD (glutathione S-transferase C-terminal domain containing)
- ABHD17B (abhydrolase domain containing 17B, depalmitoylase)
- NACA2 (nascent polypeptide associated complex subunit alpha 2)
- DCAF13 (DDB1 and CUL4 associated factor 13)
- SLC26A6 (solute carrier family 26 member 6)
- TMEM183A (transmembrane protein 183A)
- LSM14B (LSM family member 14B)
- NHEJ1 (non-homologous end joining factor 1)
- L2HGDH (L-2-hydroxyglutarate dehydrogenase)
- FRS2 (fibroblast growth factor receptor substrate 2)
- SH2D4A (SH2 domain containing 4A)
- SOX12 (SRY-box transcription factor 12)
- ZNF212 (zinc finger protein 212)
- INCENP (inner centromere protein)
- TRIM5 (tripartite motif containing 5)
- FAAP24 (FA core complex associated protein 24)
- RNASEL (ribonuclease L)
- TMEM209 (transmembrane protein 209)
- F3 (coagulation factor III, tissue factor)
- ATAD2B (ATPase family AAA domain containing 2B)
- ZSCAN31 (zinc finger and SCAN domain containing 31)
- C5 (complement C5)
- GSTT1 (glutathione S-transferase theta 1)
- ZNF862 (zinc finger protein 862)
- MON1B (MON1 vesicular trafficking associated B)
- ZNF205 (zinc finger protein 205)
- DMTN (dematin actin binding protein)
- KMT5A (lysine methyltransferase 5A)
- SORBS3 (sorbin and SH3 domain containing 3)
- TSPAN5 (tetraspanin 5)
- ST3GAL1 (ST3 beta-galactoside alpha-2,3-sialyltransferase 1)
- ELOVL4 (ELOVL fatty acid elongase 4)
- NRSN2 (neurensin 2)
- GNL1 (G protein nucleolar 1)
- ZNF510 (zinc finger protein 510)
- DIP2A (DIP2 acetate--CoA ligase A)
- SPINK4 (serine peptidase inhibitor Kazal type 4)
- NPFFR1 (neuropeptide FF receptor 1)
- MTNAP1 (mitochondrial nucleoid associated protein 1)
- KRI1 (KRI1 homolog)
- ZDHHC24 (zDHHC palmitoyltransferase 24)
- LIAS (lipoic acid synthetase)
- FAM114A2 (family with sequence similarity 114 member A2)
- ZNF557 (zinc finger protein 557)
